Organism: Homo sapiens
Source: Enrichr library LINCS L1000 Chem Pert
Set type: genes differentially expressed after treatment with a drug or compound
Resource: https://clue.io/

Up-regulated or higher (48):
- CYP51A1 (cytochrome P450 family 51 subfamily A member 1)
- CBLL1 (Cbl proto-oncogene like 1)
- NR0B1 (nuclear receptor subfamily 0 group B member 1)
- AMZ2 (archaelysin family metallopeptidase 2)
- FASTKD1 (FASTK mitochondrial RNA regulator 1)
- CACNG4 (calcium voltage-gated channel auxiliary subunit gamma 4)
- MVB12B (multivesicular body subunit 12B)
- ZNF586 (zinc finger protein 586)
- TAF1A (TATA-box binding protein associated factor, RNA polymerase I subunit A)
- HLTF (helicase like transcription factor)
- DICER1 (dicer 1, ribonuclease III)
- STK38 (serine/threonine kinase 38)
- ATOSB (atos homolog B)
- ALDH3A2 (aldehyde dehydrogenase 3 family member A2)
- CMAS (cytidine monophosphate N-acetylneuraminic acid synthetase)
- MELK (maternal embryonic leucine zipper kinase)
- IGHM (immunoglobulin heavy constant mu)
- DPYSL3 (dihydropyrimidinase like 3)
- ARHGAP35 (Rho GTPase activating protein 35)
- BRD3OS (BRD3 opposite strand)
- SHTN1 (shootin 1)
- HNF4G (hepatocyte nuclear factor 4 gamma)
- NR0B2 (nuclear receptor subfamily 0 group B member 2)
- ZNF148 (zinc finger protein 148)
- KLHL26 (kelch like family member 26)
- CNNM3 (cyclin and CBS domain divalent metal cation transport mediator 3)
- HSPH1 (heat shock protein family H (Hsp110) member 1)
- CDC40 (cell division cycle 40)
- AASS (aminoadipate-semialdehyde synthase)
- CORO1A (coronin 1A)
- BCLAF1 (BCL2 associated transcription factor 1)
- CD44 (CD44 molecule (IN blood group))
- XPNPEP2 (X-prolyl aminopeptidase 2)
- HLF (HLF transcription factor, PAR bZIP family member)
- MPP3 (MAGUK p55 scaffold protein 3)
- PTK2B (protein tyrosine kinase 2 beta)
- TMEM258 (transmembrane protein 258)
- CCDC59 (coiled-coil domain containing 59)
- HOMER2 (homer scaffold protein 2)
- UTP14A (UTP14A small subunit processome component)
- DYNC1LI2 (dynein cytoplasmic 1 light intermediate chain 2)
- CACNG5 (calcium voltage-gated channel auxiliary subunit gamma 5)
- MARS1 (methionyl-tRNA synthetase 1)
- ITGA2B (integrin subunit alpha 2b)
- ALDH3B1 (aldehyde dehydrogenase 3 family member B1)
- PSMA2 (proteasome 20S subunit alpha 2)
- KCND3 (potassium voltage-gated channel subfamily D member 3)
- RAD50 (RAD50 double strand break repair protein)

Down-regulated or lower (37):
ADRA1A, ADSL, AGXT, ARHGAP33, ASB1, ATXN7L1, BBIP1, BBS4, BLOC1S1, CACNA1I, CHIC2, CNOT4, CRYZ, DAXX, DBH, DKC1, DNASE1L1, ELOVL6, FAM174B, FOXI1, GPATCH1, HBB, HESX1, ICAM3, IL16,
ITGA6, JADE2, L1CAM, METRN, PLEKHH3, PLP1, PLXNA1, RECK, SIKE1, SLC22A1, SLC3A2, SSTR3

Gene list: CPC013 HEPG2 6H-BRD-K80346834-10.0
